Organism: Homo sapiens
Source: Harmonizome dataset LINCS L1000 CMAP CRISPR Knockout Consensus Signatures
Set type: gene perturbation
Association: gene-gene associations by differential expression of gene A following perturbation of gene B
Measurement: gene expression by L1000 assay

Increased expression (250):
LTF, ANO10, MAMLD1, PDZK1IP1, CASP10, MDK, LCN2, CNOT4, ADAMTS1, DCXR, SCG5, PRKACB, SLC6A8, SERPINB6, ICAM2, DNMT3A, RNF144A, SERPINE2, TARP, ANPEP, PROM1, BIN1, HERC5, MMP7, ARMCX1,
SFRP1, SPART, CDC20, TXNIP, MSRB2, KCNJ16, PPP1R1A, TFPI2, SLC44A4, SNCA, MCUB, FHL1, SVIL, SUV39H1, CRYAB, TEAD4, KDELR3, CPVL, RPS6KC1, CDH3, IFRD2, FOSL2, RCAN1, NKX3-1, ODC1,
UGCG, ZDHHC6, SLCO4C1, IFI35, VNN1, COQ8A, RRAGD, HOMER3, MTG1, DES, PLN, ARID4A, NPY, NIBAN1, GSDME, SLC37A4, RHOC, PARP12, CDH2, CDC42EP3, MGAM, BIRC5, CYBA, PCSK1N, NSL1,
QDPR, RNF167, PCOLCE2, ENTPD6, SLC38A10, GMPR, OGFOD3, RNF128, ATP8A1, C1orf115, NANOG, ACP3, NARF, EXOSC4, GYG1, BST1, STEAP1, APOBEC3G, PKM, ABCC4, CAMP, SLC3A1, PRUNE2, AK4, RAMP1,
PPP3CB, PEX11A, XCL1, PACSIN3, FLOT2, CXCL12, REG1A, PRAME, CSGALNACT1, CYFIP2, CDC45, TM7SF2, TCEAL2, FAM117A, SLC4A4, LAGE3, PHACTR1, RARRES1, ZNF329, CYP1B1, NQO2, CLGN, SYNE1, HMBS, FABP6,
POMZP3, UROD, FANCA, RWDD2A, SETMAR, GPX7, SCAND1, POLD2, NDUFB7, BCHE, AKAP7, IL10RA, MYBL1, GALNT11, GUCY1A1, CRISP3, GSTM3, UPP1, AKR7A2, ADRA2A, UQCR10, PART1, GLB1, IFT46, PDE4B,
OLFM4, BTD, DUSP22, SMTN, SLC2A4RG, SOAT1, CDCA4, UROS, KAT2B, TPK1, RWDD2B, SORT1, PEX12, GCHFR, TECR, EIF3L, VCAN, S100A12, WFS1, REG1B, CDKN2C, CAPN3, TSNAX, G3BP1, ORC5,
SURF1, GYPC, GPRASP1, PEPD, DAPK1, RNASEH2A, PPM1H, FCN1, CBR3, QPCT, RLIG1, ADO, HAUS7, TK1, RPS26, UGT2A3, HMGN4, SLC16A4, TFF1, REX1BD, IFT20, ALOX5, TMOD1, ZNF432, SNX17,
HS3ST1, NFE2L2, P3H4, ABHD14A, SERPINA1, CXCL6, POGLUT2, TMEM47, AFP, CCL5, EDF1, BTF3P11, DBN1, TGFB1, PDZK1, THOC5, PDLIM5, P4HTM, MAGED1, DCTN5, OXLD1, SELENOW, CXCR4, WT1, GNG7,
MARCHF8, ECHS1, PPP1R7, TCN1, MB, MED7, PPP1R3C, SRPRB, NANS, CAVIN3, DNTT, MGMT, KCNJ15, SORBS3, SLC25A14, FOLH1B, GCAT, MYCN, PRKCA, PBLD, EVI2A, MYBPC2, ACE2, TXNDC9, CCNF

Decreased expression (250):
RGCC CRK DNAJA3 MTUS1 EMP1 CA2 GNAS CEACAM5 USP7 ZBTB35 TPD52 TIMP3 IFI27 MECOM CCN2 GGH TM9SF3 KLF4 TNS3 SERPINB5 MBD1 KIF5B ITGA6 NEAT1 UBR5
MAN2A1 PTCH1 SLC7A11 COL3A1 OLFML2A EGR1 A2M SEC14L1 MCM2 AHNAK EZR UBXN7 PEG10 EIF5 PPL ATP6V1A GLUL ATP6V1C1 SCNN1A SPINK1 RAB1A CLIC5 EXPH5 EMP2 DOCK9
FABP4 SLC38A1 AZIN1 NAA15 CYP4B1 TXN TMEM176B RAPGEF5 HEATR1 ZNF281 MYC LGALS4 SPINK5 BEX1 LRRFIP1 SIRT3 DDX21 KLF5 DYNLL1 KLF6 SYBU SYNGR3 CLDND1 KCTD9 EMC2
DNAJA1 MOB4 TFRC CEACAM7 GPRC5A ACOT13 SS18 ADORA2B DDX3X RAD23B YES1 IGFBP5 GLTP PPP2CB NFKBIA POU2AF1 TMPRSS4 MRPS28 STC2 PAPSS1 UXT HSPA9 RGS16 NPC1 SCD5
OPN3 CASK FGFR1 SRSF1 ZKSCAN1 E2F5 ABHD3 VAMP1 CHPT1 COL5A2 SQLE CD55 SWAP70 CANX EIF2S3 GSE1 SPTBN1 CTNND1 PCSK6 WNK1 FOXF1 AHCYL1 KTN1 MCL1 SLC12A2
BLNK RREB1 NIPBL PMAIP1 GDE1 ACTN4 MRPL13 MBD2 FGF9 TCERG1 WEE1 DSTN CD163 SLIT2 RHOBTB3 AREG GABPB1 CPT1A MARCHF5 SOX9 PPP2CA TMEM70 TCF4 GPX2 FILIP1L
AKR1B10 SDC2 BID CNN3 GAREM1 SERPING1 PALLD MIR22HG LIMCH1 PNN ENPP2 ITGA2 PRSS12 RBM26 AKR1C2 CMAHP PHACTR2 TAF9 TSPAN8 GPR37 S100P FOXO1 FNDC3B SYT1 SFTPB
PCDH9 RIDA PUM1 HACD3 ISLR TM2D1 LRRC1 LMAN1 ANKRD11 ITGBL1 CYP2E1 NCK2 MGLL MUC5B ZFHX4 RCOR1 RET CLEC2B HECA CCDC68 NCK1 PER2 SCARB2 MYOF RHEBP1
SOX11 NEBL SYT17 CLEC3B APOD GAB2 CLIC4 FGA ZC3H7A PRNP MARCKS ASPN ELOC NEDD9 SMARCC2 EDN3 GJA1 DLG1 HNRNPA0 ETS2 RSRC2 ATAD2 SRSF4 PKP2 EIF6
HSPA1A ROCK1 RAB11FIP1 SERINC1 MYO1B CSNK1A1 INSR BRD4 SERPINB2 AGAP1 FBXW7 IFNGR1 GLUD2 GSPT1 ERBB3 FSTL1 CCNG2 METAP2 STIP1 MRPS30 FOXD1 SIX1 DLD HEY1 TACC1

Gene set: SIGLEC12
sialic acid binding Ig-like lectin 12 (gene/pseudogene). Sialic acid-binding immunoglobulin-like lectins (SIGLECs) are a family of cell surface proteins belonging to the immunoglobulin superfamily. They mediate protein-carbohydrate interactions by selectively binding to different sialic acid moieties present on glycolipids and glycoproteins. This gene encodes a member of the SIGLEC3-like subfamily of SIGLECs. Members of this subfamily are characterized by an extracellular V-set immunoglobulin-like domain followed by two C2-set immunoglobulin-like domains, and the cytoplasmic tyrosine-based motifs ITIM and SLAM-like. The encoded protein, upon tyrosine phosphorylation, has been shown to recruit the Src homology 2 domain-containing protein-tyrosine phosphatases SHP1 and SHP2. It has been suggested that the protein is involved in the negative regulation of macrophage signaling by functioning as an inhibitory receptor. This gene is located in a cluster with other SIGLEC3-like genes on 19q13.4. Alternative splicing results in multiple transcript variants. [provided by RefSeq, Aug 2013] (NCBI Entrez Gene Database, 89858)
Link: https://ncbi.nlm.nih.gov/gene/89858
